Ezh2 Embryonic Stem Cells Knockout GSE58023
Mus musculus, Enrichr library RNA-Seq Disease Gene and Drug Signatures from GEO

Study: GSE58023
Set type: genes differentially expressed between conditions of a GEO RNA-seq study
Resource: http://www.ncbi.nlm.nih.gov/geo/

Up-regulated or higher (499):
Dynlt1b, Atp5f1d, Trim28, Rpl9, Noc2l, Eif6, Pfas, Myl6, Rps19, Nop56, Psat1, Lama5, Rack1, Wdr38, Psmb3, Ints1, Ncln, Rps4l, Pold1, Rab35, Pfn1, Dusp1, Jund, Pebp1, Polg,
Coro1b, Rpl10a, Plec, Gfer, Hsp25-ps1, Pou5f1, Bag6, Bsg, H2ac4, Eif5a, Pmm1, Ptpa, Elob, Rpl7, Yif1b, Polr2f, Aamp, H1f5, Scamp3, Tubb2b, Pycr2, U2af1, Fdps, Rps13, Ifrd2,
Gm7666, Psmb4, Aarsd1, Pld3, Gm2076, Uqcrc1, Mlf2, Tubb5, Pak4, Fbxw8, Ppie, Uba52rt, Fkbp4, Phb2, Trib3, Mcm3, Gm14859, H2ac11, Plod3, Cdk9, Tuba1a, Gm18025, Rpl11, H4c18, GM42742,
Bax, Vps35l, Tbl3, Mrpl12, Cad, Cmtr1, Rps18, Cdk5rap3, Lonp1, Mrpl17, Ppp2r5d, Atp1a1, Polr1c, Cndp2, Bop1, Usp22, Map3k3, Apoe, Scrib, Zfp740, Nherf1, Prmt1, Mars1, Rpl10-ps1, H4c16,
Stxbp2, Lrrc59, Rpl6, Tuba1c, Chmp4b, Mif, Rhot2, Flna, Atp9a, Rpl19, Niban2, Cmtm7, Scarb1, Eif2b5, Pim3, Sdhb, Rps19-ps6, Tlnrd1, Vars1, Gpx1, Ift46, Tuba1b, H4c8, Ubc, Pcbp4,
Rps12l1, Sema4b, Gm6136, Psmb6, Ppp2r1a, Kifc1, Fasn, Colgalt1, Rps3, Nr1h2, Uba1, Prdx2, Nup85, Mea1, Adsl, Itgb5, Gatd3a, Hspa8, Ap3d1, Ube2s, Tonsl, Gm9843, Usp5, Plxnb2, Ucp2,
mt-Nd4l, mt-Co2, Ckb, Bcat2, H4c11, Rps12, Snd1, Nr2c2ap, Oaz1, Tuba4a, Prpf19, Rexo1, Hes7, Espl1, Cnot10, Psmb5, Actg1, H2ac18, Gm12816, Acaa1a, Trp53, Get3, Rrp7a, Nop2, Rpl36,
Lgals1, Gpx4, Dab2ip, Dpep2, Rtf2, Rpl37, Tpi1, Shkbp1, Uap1l1, Rpl38, Fbxl19, Cox5b, Anxa6, Ranbp3, Creb5, Ppp1ca, Erdr1x, Tnpo2, H2bc13, Hdac6, H2ac6, Prmt7, H2bc12, Rrp12, Clpb,
H3c1, Mettl3, Mrpl37, Anapc5, Mfge8, Selenow, Ndufs2, Ccs, H3c4, Rpl8, Atp6v0e, Prrc1, Rps27, H3c6, Idh2, Pus1, Ddx39b, H4c3, Def8, Fzr1, Gcat, Dynlt1f, Atp5f1a, Gm5537, Slc7a5,
Ndufb8, Maf1, Smpd4, Rps14, Bcam, Snap47, Snrpd2, Tarbp2, Gapdh, Tln1, H4c1, Aldh18a1, Gpat4, Wdr18, Nme2, H3c15, Gm4735, Ctsa, Atp11a, Ywhag, Emg1, Cd151, Cdc20, Smyd2, Gm8730,
Aars1, Dpf2, Galk1, Rps4x, Tmem38b, Ppp1r12c, Gm4332, Psmd4, H3c8, Ifitm2, H3c3, Ncaph2, Atp6v0b, Khsrp, Mt2, Rnh1, Grk2, Abcf2, Gm12416, Pprc1, Pkm, Trmt1, Dhcr7, H2ac25, Limk2,
Rps21, Aacs, Rps8, Rps23, Rpl13a, Nol6, Sf3b5, Psmc3, Dcaf11, Aldh2, Katnb1, Psmd2, Timm17b, Dag1, Gaa, Ldlr, Srprb, Mboat7, Eif3d, Dcakd, Pgk1, Rps15, Rpl41, Tlcd1, Rpl27,
H3c7, Rpl35, Cct7, Rpl12, Rps10, Qars1, H2bc4, Mms19, Phgdh, H1f4, Blvrb, Ftl1-ps1, Rcc2, Aldoa, Gpx2, Rps16-ps2, Tuba3a, Dhcr24, Mrpl38, Spint1, Actb, Clic1, Chchd2l2, H4c4, Mcm5,
Slc29a1, Fkbp8, Ap2m1, Eif4a-ps4, Slc25a39, Lamb2, Rpl30, Atp13a1, Ctnnd1, Rpl24, Arf3, Emc1, Siva1, Mcm2, Tex19.1, Gm10076, Dus1l, Ndufs7, Rps28, Prdx4, Gm4366, Rps16, Txndc5, Pnkp, Rpl19-ps11,
Tagln2, Stk25, Cdc37, H2bc3, Polr2c, Ndufv1, Rpl32, Slc25a3, Mybl2, Chmp1a, Gm15427, Ptcd3, Tbrg4, Rpl29, Tbcd, Tbc1d13, Rpn2, Sars1, Tsen34, Btbd2, Upp1, Rpsa, Gpi1, Icam1, Xpnpep1,
Rplp1, H3c2, Park7, Rrp9, Rpl3-ps1, Herpud1, Mybbp1a, Psap, H2ac20, Eif4ebp2, Dppa5a, Ubb, Ppan, Cpsf1, Hspb1, Gm28437, Timm50, Mtch1, Akr1a1, H2bc8, Cd81, Slc7a6, Xab2, Rps9, H6pd,
Ddit4, Nlrp12, Rps17, Ube2o, H2ac23, Arhgdia, Arf5, Poldip3, Eif3i, St14, Susd2, Lrrc47, Ptprf, Tkt, Ahcy, Grip2, Rplp0, H2ax, Tdh, Sae1, Myo9b, Pgd, Rps26-ps1, Mdh2, Akr1b1,
Ehmt2, Apeh, Fxyd6, Psma5, Atrip, Ptdss2, Gm26929, H2bc22, Src, Cdk16, Exosc5, Eif3k, Gm7336, H3c13, Ddx39a, Gcn1, Gps1, Galnt2, Gm16305, Tufm, Tulp4, Capns1, Ung, Usp19, Ruvbl2,
Rpl18, U2af2, Rps13-ps2, Cdk4, Mt1, Igfbp2, Csnk1d, Rnf26, Ftl1, Rplp2, Rbfa, H2bc15, Rps2, Impdh2, H4c6, Ccnd3, Ipo4, Rpsa-ps10, HIST1H2AP, Esyt1, Nup62, Pmvk, Spr, Cox8a, Mkrn1,
Eef1d, Hspg2, Strn4, Itpr3, Slc39a4, Mcm7, Eef2, Rpl10, Ddx54, Sfn, Txnip, Bcr, Ldha, Clstn1, Ehd1, Marcksl1, Snf8, Banf1, H2ac8, Rps5, Eno1, Alyref, Tmem222, Ccnf

Down-regulated or lower (497):
Canx, Nras, Hnrnpd, Hat1, Hspa4, Adh5, Tfcp2l1, Spp1, Timm23, Zbtb44, Nid1, Stt3a, Npepps, Cct8, Plekhb2, Zbed6, Etf1, Trp53inp1, Senp3, Tardbp, Zfp106, Ppa1, Rps13-ps1, Slc38a4, Herc2,
Zfp568, Msh6, Afap1, Comt, Tnpo1, Anp32b, Aqp3, Rest, Kmt2c, Tmem72, Ywhaq, Unc119b, Hspd1, Matr3, Cct2, Ubr4, Hexb, Rpl5, Rabggtb, Ddx5, Gars1, Scpep1, Snrpg, Ipo7, Eif3c,
Ankrd17, Hnrnpk, Gm28439, Tomm20, Ppia, Gm9531, mt-Nd1, Med13l, Ubl5, Asns, Rps25, Gm10275, Heatr1, Srsf1, mt-Cytb, Sfr1, Jade1, Hnrnpul2, Ftsj3, Slc2a3, Scarb2, Npm1, Zwilch, Eftud2, Cobl,
mt-Nd5, Pcna, Tet1, Lamp1, Reg2, Smarcc1, Gm17131, Gm28661, Sun1, Eif2s2, Rpl7a, Nop58, Sbno1, mt-Co3, Dnajb6, Acly, Pign, Cnn3, Hypk, Med23, Kpna2, Wdr11, Paip1, Yars1, Tzmp1,
Pabpc1, Cltc, Mtch2, mt-Co1, Nars1, Bcas2, Morf4l1, Enah, Nedd4, Tox4, Sec61a1, Cox6c, Tnks2, Wdr82, Tpt1, Rpl27-ps3, Fxr1, Ttn, Diaph1, Kdm5b, Rps24, Psme4, Trim14, Rae1, Gm10288,
Utrn, Hells, Tra2b, Ahnak, Txn1, Mcm4, Cnbp, Rpl4, Hook3, Anapc1, Lmtk2, Hmgb1, Cnot9, Ranbp2, Hnrnpc, Zfas1, Atp5f1c, Uchl5, Igf2bp1, Fancd2, Gm28635, Samd15, Ilf3, Usp7, Qki,
Top3b, Ticrr, Trip4, Sub1, H2ac19, Prr14l, Csnk2a1, Dcp2, Cbx5, Chchd4, Gm11942, Rpl23, Cnot1, Set, Sf3b2, Hsp90b1, Pmpcb, Gnl3l, Hnrnpa2b1, Naa50, Hnrnpu, Pum2, Vps35, Mdn1, Myo10,
Dnaja1, Rbm25, Ctnna1, Ccng1, Tle3, Eif4a1, Scyl3, Alkbh5, Rpl37a, Zfp706, Atp1b1, Lars2, Lasp1, Cand1, Hsp90aa1, Cdyl2, Dhx9, Atp13a3, Luc7l, Rps6, Tnfrsf10b, Mlec, Bzw1, Wdr12, Nucleolin,
Tmed10, Cldn4, Topbp1, Vdac1, Ostf1, Trim6, Smg1, Sf3b1, Gm17132, Scd2, Paics, Eif4g2, Rps27a, Rps27a-ps2, Hexa, Ndufb5, Tcp1, Gm9385, Arih2, Prpf8, Ddb1, H1f1, Fn1, Etnk1, Uggt1, Ewsr1,
Calb1, Caprin1, Tcea1, Ppp1cb, Dync1h1, Parp1, Mtf2, Senp7, Rif1, Jam2, S100a13, Paip2, Psma4, G3bp2, Rbpms2, Ipo5, Atp5f1b, Pak2, Calm2, Sinhcaf, Hmgcr, Pagr1a, Nckap1, Ran, Rad23b,
Celf1, Nap1l1, Mdm4, Smarca5, Gm10163, Mrpl45, Rbbp7, Xpo1, Serbp1, Snrpb, Gm45038, Calr, Lamc1, Trim71, Cmah, M6pr, Prrc2b, Nanog, Slc12a7, Msh2, Alg13, Fgf4, Amd1, Ptma, Swi5,
Mfn1, Ctnnb1, Jpt2, Son, Gm9794, Uba2, Huwe1, GM20388, Mdc1, Ywhae, Pgk1-rs7, Nfe2l1, Psmd11, Cdc5l, Rnf181, Rpl23a, Cbx3, Sp100, Hmbox1, Mapk1, Rpl3, Zwint, Yme1l1, Top2a, Zyg11b,
Hspa5, Mesd, Ubr3, Rybp, Rpl31, Ndufab1, Gnpda1, Ssr3, Sec23a, Prkci, Gm38393, Rtn4, Poldip2, Clk1, Hsp90ab1, Cct3, Usp24, Glrx3, Actr2, Ybx1, Rps26, Lars1, Gsta4, Nvl, Papola,
Hspa9, Pgpep1, Rnf225, Calu, Cdv3, Hnrnpa1, Ric1, Palld, Eef1a1, Pi4ka, Ireb2, Eef1b2, S100a1, Pdia3, Tctn1, Map4, Rpl27a, Exoc4, Gdi2, Iars1, Vcp, Focad, Nup153, Tpr, Trip12,
Atp6v1a, Wnk1, Ptp4a1, Rpl39, Sgpl1, Usp37, Zmat3, Tef, Elp2, Cpsf2, Ahnak2, Ddx3x, Gm15500, Pa2g4, Trim25, Fem1b, Nopchap1, Map1lc3b, Birc6, Eif2s3x, Hnrnpf, H2ac12, Mcm6, Flot2, Eif3e,
Rbpj, Fubp1, Dynlt1a, Ctc1, Washc2, Cct4, Rpl13, Mga, mt-Nd2, Actr3, Arl6ip1, Eprs1, Fanci, Fbxl5, H2az1, Pafah1b1, Gga2, Ahcyl, Utp14b, Ndufb4, mt-Atp6, Spg11, Prex2, Usp34, Ly75,
Ctdsp2, Rps12-ps3, Psma2, Pdha1, Mterf3, Arpc4, Eif3a, Ube2c, Atp5pb, Akap12, Aebp2, Uhrf1, Mtpn, Birc5, Atp2a2, Vapa, Supt16, Slc38a6, Tet2, Rbm39, Tbl1xr1, Ubr5, Phb1, Ywhaz, Brwd1,
Wapl, Sf3b3, Usp48, Kntc1, C5ar2, Slc25a13, Rhoa, Nucks1, Spin1, Adipor2, Nsd1, H3f3a, Csde1, Tmem87a, Gm42927, Agps, Asah1, Chd4, Baz2a, Ptges3, Trim33, Fnip2, Aplp2, Zfp101, Kpnb1,
Coa5, Lrrc17, Dennd2b, Dstn, Ncapd2, Hk1, Esrrb, Lypla1, Csnk1a1, Prrc2c, Eif4a2, Wdr5, Rnf10, Nasp, Rpsa-ps2, Zmym4, Igsf3, Atf4, Ago2, Aff4, Eya3, Macf1, Eif1, Slc25a36, Rps15a,
Ftl2-ps, Dynll1, Iqgap1, Ncor1, Ddx6, Hnrnpa3, Hibadh, Rps3a1, Fabp3, Rpl17, Lsm12, Dst, Ube2d3, Rpl10a-ps1, Usp9x, G3bp1, Stip1, Pds5a, Scd1, Tmem245, Nono
